Cellular Proteasome Inhibition Bortezomib GSE71145 1
Mus musculus, Enrichr library RNAseq Automatic GEO Signatures Mouse

Study: GSE71145
Set type: genes differentially expressed between conditions of a GEO RNA-seq study

Up-regulated or higher (250):
4930503L19Rik, Abcb1b, Acot13, Actr1b, Actr2, Aftph, Agfg1, Akap11, Akr1b8, Ankhd1, Ap1m1, Ap4s1, Apip, Armcx5, Atp2a2, Atp6v1c1, Azin1, BC002163, Bmp2k, Bptf, Brd9, Calb1, Camsap2, Cask, Ccdc47,
Ccdc90b, Ccl7, Ccni, Cd44, Cnot6, Csnk1a1, Ddias, Depdc7, Dhx9, Dicer1, Dnaja1, Dnajc13, Dnajc7, Dnajc9, Dnase1l1, Dynll1, Dynlt1a, Ebag9, Edf1, Eef1a1, Eif2s2, Eif3s6-ps2, Eif4h, Eif5, Elmo2,
Eprs1, Ercc3, Ezh2, Ferry3, Fgfr1, Fn1, Ftsj3, Gcc2, Gemin6, Glce, Gls, Gm10132, Gm12191, Gm12565, Gm13394, Gm13408, Gm14292, Gm14411, Gm14681, Gm18588, Gm2223, Gm28438, Gm28439, Gm29000, Gm29460,
Gm3362, Gm4353, Gm4617, Gm6136, Gm773, Gm8127, Gm9845, Gpatch4, Grpel1, H3c11, H3c3, H3c8, H4c18, Haus7, Higd2a, Hnrnpa1, Hprt1, Hsd17b7, Hsp90aa1, Hsp90ab1, Hsp90b1, Hspa4l, Hspd1, Hsph1, Ifitm2,
Il1rl1, Ip6k2, Ipo7, Irx1, Kdg4, Klhl26, Kpna2rt, Kpna4, Ktn1, Lclat1, Lmnb1, Lrr1, Lrrc58, Map1lc3b, Map3k7, Mdm2, Med29, Med4, Metap1, Mrpl22, Mrpl58, Msl3, mt-Atp6, mt-Co1, mt-Co2,
mt-Co3, mt-Cytb, mt-Nd1, mt-Nd2, mt-Nd3, mt-Nd4, mt-Nd4l, mt-Nd5, mt-Nd6, Mtch1, Mtrnr2l7, Myh10, Myo5a, Nans, Nap1l1, Ncoa3, Ndufa5, Ndufb6, Nedd8, Nipbl, Nit1, Nit2, Nkap, Npffr1, Npm1,
Nucleolin, Nudt2, Opa1, Osbpl9, Pabpc1, Pak2, Pdcd2, Pdf, Pds5a, Pdzd8, Pgrmc1, Phkg1, Plaa, Plp2, Pop4, Ppfibp1, Ppid, Ppp2ca, Ppp4r2, Prdx1, Prickle3, Prpf38a, Prpf40a, Prps1, Prrc2c,
Psmd1, Psmd10, Psmd11, Ptar1, Ptdss1, Pten, Rab24, Rabep1, Rasa3, Rbm15b, Rhox5, Ripk1, Rmnd5b, Rnf11, RP23-296K6.1, RP23-74O12.8, Rpl23a-ps3, Rpl34-ps1, Rpl35a, Rpp30, Rps13-ps1, Rps15a, Rps20, Rpsa-ps10, Samtor,
Sap18b, Sdcbp, Sf3b1, Skil, Rfc1, Slx1b, Smarca5, Smc4, Smim15, Smn1, Sms-ps, Srfbp1, Stam, Steap1, Stox2, Stub1, Syap1, Syn3, Syncrip, Taf1b, Taok1, Timp1, Tmf1, Top1, Tpp2,
Tpr, Trim2, Trim41, Trip11, Trmt112, Tsc22d2, Tubb4b, Txnl4a, Ubb-ps, Ubc, Ube2w, Uqcc5, Uqcr10, Usp9x, Vamp4, Vcam1, Washc4, Wrnip1, Rad51, Zfp106, Zfp644, Zfp830, Zfp91, Zfp958, Zw10

Down-regulated or lower (250):
Gm9236, Gm4767, Gm2878, Gm12337, Gm21440, Gm12034, A930018P22Rik, Gm8964, Zfp389, Cnfn, Gm6261, Gm6133, Rpl19-ps1, Vmn2r29, Ldoc1, Gm13237, Smyd1, Gm13501, Gm16123, Potefam3e, Gm12241, Gm29586, Cst7, Cntd1, Or10p1,
Gm7324, Slc6a19, Gm3809, Fam187a, Gm12933, Vmn2r39, RP23-419K14.11, Gm9256, 4921504E06Rik, Gm26566, Cerkl, Gm336, Klrd1, Elf3, Fbxw23, Malrd1, Gm4968, Iho1, Lmod2, Or4d29-ps1, Gm13435, Gm21256, Gm13233, Gm8094, Gm12844,
Gm9964, Pramex2, Gm5379, Vmn1r152, Vmn1r229, Pbsn, Gm12850, Btbd35f11, Calhm1, Bhmt-ps1, Ahsg, F2rl2, Rpl13a-ps1, Gfra4, Actl7a, Rpl10l, Smok3a, Hcrtr1, Gm15364, Gm26993, Nudt17, Or6n1, Gm13474, Krt8, Vmn1r-ps22,
RP23-35L23.2, Or6c3b, Gm11392, Gm19764, Gimd1, Gm29366, RP23-120M17.1, Crip3, Hadhb-ps, Cphx1, Isx, Gm7341, Tmc7, Htr4, Gm12202, Prss1, Gm8089, Fmr1nb, Vmn1r-ps144, Ttc23l, Gm12607, Psmb10, Or4g16, Vmn1r91, Klhl41,
B4galnt3, 9330161L09Rik, Gm42421, Cib4, Gnmt, RP24-101G17.2, Fam170a, Gm8010, Arrdc5, St8sia5, Mpeg1, Gm15820, Gm19085, Gm12385, Gm29276, Btbd35f27, Nos3, Gm4982, Krtap13, Tpd52-ps, Tlx2, Spopfm1, Oas1d, Gm9121, D830039M14Rik,
Gm7155, Gm11447, Gm43213, Gm21033, Ripply1, RP24-351P7.5, Gm33815, Or6c208, Tas2r124, Pou5f2, Gm1972, Pramel53, Vmn2r-ps69, RP23-190H11.8, 5530400C23Rik, Gm5507, Mup14, Gm13142, Vmn2r36, Gm5873, Or5b108, Gm11907, RP23-343D3.3, Acot5, Gm5852,
Slc25a21, Gm17752, Ifitm1, RP24-258B3.4, Vpreb1a, Or6c70, Adamts8, Gm4856, Slc22a26, Sftpc, Ces1d, Got2-ps1, Slc7a3, Prdm12, Gm14308, Gm8918, Sult2a5, Vdac3-ps1, GM9812, Pramel45, Speer1h, Ints15, Abi3bp, 4933402N03Rik, Vmn2r-ps57,
Or4c11b, Gm29730, Rpap3-ps2, Gm27149, Pabpc6, Prb1c, Myom3, Cd27, Gm5565, Iqub, Gm5350, Gm17953, Gm2666, Naa11, Gm18593, Or10h1b, Gp5, Pramel44, Cd28, Gm3617, Il17d, Pramel23, Gm44038, Ankrd23, Gm5859,
Nr1i3, Gm18181, Tbxa2r, Snta1, Gm28671, Rps24-ps2, Vmn1r101, Jchain, Clec10a, Gm7468, Spmap2l, Gm17097, Obox4-ps28, Nrcam, Gm8091, Gm8924, Ifnz, Gm614, Plcz1, Or1m1, Or4k47, Gm14172, Spin2-ps1, Peg10, 4930480E11Rik,
Gm6465, Gm12883, Prr16, Gm9696, H2-M10.4, Or4a78, Spag8, Gm44134, Onecut3, Galnt5, 1600014C23Rik, Mtmr7, Gm14984, 9330182O14Rik, Alms1-ps1, Or51q1b-ps1, Gm18988, Gls2, Gm12922, Gm5287, Gm5309, H4c9, Tas2r134, Vmn1r57, Gm13557
